Organism: Homo sapiens
Source: Enrichr library LINCS L1000 Chem Pert Consensus Sigs
Set type: genes differentially expressed after treatment with a drug or compound
Resource: https://maayanlab.cloud/sigcom-lincs/#/Download

Up-regulated or higher (245):
ABCB6, ACACA, ACADVL, ACIN1, ACP2, ACSL1, ACTC1, ACTG2, ADA, ADGRA2, AKR1B10, AKR1C1, AKR1C2, AKR1C3, ALDH3A1, ALDH3A2, ALOX5AP, ANGPT1, APOD, ATP2B4, AZGP1, BASP1, BHMT2, BST2, C1R,
C1S, CCDC86, CCL19, CCL4, CD38, CD99, CEBPA, CHI3L1, CHST2, COLEC12, COMT, CP, CPM, CSK, CTPS1, CUL1, CXCL10, CXCL13, CYB5A, CYBC1, DBI, DCN, DDX11, DENND4B, DEPP1,
DNAJA3, DPP4, EGFL6, EIF1AY, ELP5, EML3, ENG, ENPP2, EPHX3, ERBB2, EXOC7, FANCG, FANCL, FASN, FBLN1, FCER1A, FIS1, FKBP11, FMOD, FXYD3, G6PD, GADD45G, GALNT7, GANAB, GAS1,
GBP1, GCLC, GCLM, GJA1, GNLY, GRIA2, GRWD1, GSTA4, GSTT1, GZMB, GZMH, HLA-F, HOPX, HOXB2, HPGD, IDO1, IFI30, IFITM3, IGFBP2, IL2RB, IL32, IMP3, IMPA2, IRF8, ITGB2,
KANK1, KCND3, KCNMB1, KDM5D, KRT14, KRT15, KRT16, KRT17, KRT6A, LAMA4, LAT2, LGALS8, LMNB1, LRIG1, LRP10, LY6E, LYPD3, MCM2, MCM3, MCM5, MCM6, MEIS2, MEOX2, MGAT2, MKNK1,
MLF2, MMP14, MMP7, MOXD1, MPDU1, MRPS12, MRPS2, NCAPD3, NDUFS2, NIT1, NKG7, NNMT, NNT, NUCB1, NUPR1, OPN3, P2RY14, P3H2, PAFAH1B1, PAXIP1, PCBP4, PCLAF, PCOLCE, PCP4, PDAP1,
PDCD6, PDLIM2, PEA15, PGD, PGGHG, PHACTR2, PLA2G2A, PLAC8, PMF1, POLE2, POP4, PPL, PRF1, PRMT1, PRPF19, PRPF8, PRR5, PSG5, PSMB8, PSMB9, PSMD3, PTGES2, PTGIS, PYCR1, RAD23B,
RARRES2, RBM15B, RBM23, RBPMS, REEP1, RHOBTB3, RNPEP, RPL10, RPRD2, RPS4Y1, RTN2, RXRA, S100A4, S100A8, S100A9, SACM1L, SEMA4A, SERPINF1, SETBP1, SF3B4, SFN, SFTPA2, SFTPB, SFTPC, SHOX2,
SIAH2, SIDT2, SKP2, SLC11A2, SLC12A8, SLC1A3, SLC25A11, SLC27A3, SLPI, SMAD7, SOCS1, SPON1, SPON2, SRRM2, SRSF1, STK26, SUV39H1, SYT17, TARP, TCF4, TENT4A, TGFBI, TIA1, TIMP1, TLE4,
TMED9, TMEM158, TMEM165, TMEM267, TMEM45A, TOP2A, TPD52L1, TRIM22, TRIP6, TUBB6, TWIST1, TXNRD1, TYMS, UBL3, USP7, VAMP5, VPS72, WNT5A, XYLT1, ZWINT

Down-regulated or lower (244):
FOS, KRT8, CTNNAL1, BPHL, CRABP1, YBX1, CAST, PODXL, IFI27, DEFA4, GNG11, CXCL8, ZNF721, NT5E, LTBP1, KLF6, GALC, PELI1, RAB11FIP1, EIF3H, ARHGAP29, REEP5, DNAJB4, COQ10B, FST,
UTP14A, RGS5, CDKN1B, PDP1, PCSK1N, FRZB, BIRC3, DPEP1, CPVL, PABPC3, SLC12A2, CRISPLD2, ISG15, SDCBP, MXI1, JAG1, OARD1, CIRBP, CADM1, MAP4K4, ADAT1, ZNF423, CPE, PIK3IP1, PPBP,
TFDP2, SARAF, PF4, PNMA1, MAB21L2, RAP2A, ITGA6, RGS4, NAP1L1, SELENOP, EPX, NMRK1, LXN, FAM171A1, TOMM34, RBP1, CLC, LEFTY1, FBXO11, TGFA, MAFF, ANXA3, CAB39, DNAJC6, DUSP6,
CCN2, TBC1D15, IQCK, RNF11, ATP6V1C1, CUTA, APOBEC3B, MCUR1, PLAT, RCBTB2, ANO10, TYRP1, RSL1D1, SDC4, UQCRB, ZNF91, NCALD, IFI6, EVI2A, HEXB, CCNH, UBE2E3, RTN3, GCA, KCNJ16,
GPR137B, CORO1C, MMP10, CXCL1, ASAP2, MOAP1, PHLDA1, RASSF2, NLRP2, HACD3, RTCA, CXCL3, ZFAND1, SERPINI1, TCEAL9, THBD, BPI, PTHLH, NEBL, RBM47, SLC39A8, AK4, PJA2, SPINT2, GRB7,
GALNT6, TOMM20, NANS, EIF2S3, ANXA1, STXBP2, EIF3G, INSR, HSPD1, NME5, SKAP2, AZIN1, BHLHE41, NPL, MLF1, LYPLA1, AHCY, TSPAN3, NUP93, LMBRD1, PLPBP, TPD52, UBE2G2, CSGALNACT2, RRAGD,
SH3BGR, FXR1, ZNF165, LSM5, BBX, MICAL2, MKNK2, CRISP3, VWF, MFAP3L, SAT1, TBL1XR1, HTRA1, PABPC4, RIPK2, THBS1, PDZD8, CLIC5, HBEGF, WWC1, DAXX, HOMER1, AKIRIN1, PEBP1, PRG2,
SLC22A4, CD59, ASCL1, SERINC3, KLF10, TUBB2B, MARCKS, PADI2, MAFB, AREG, ALCAM, NFIB, YPEL5, KRT19, SSR3, EPCAM, TFPI2, DKK1, ZBTB10, XPNPEP1, CXCL12, BTBD1, PHF20, RAB21, DCBLD2,
CRK, ADD3, CDCP1, CXADR, PPP3CA, PCDH9, DIAPH2, YWHAZ, LAMC2, ALDOA, THEMIS2, MCTP1, CRIP2, GLIPR1, IER3, OGA, CPNE1, DUSP3, NGRN, MNAT1, TSNAX, EDNRA, ATP6V1H, ADIRF, ABCG2,
NTRK2, CCNA1, MAP1LC3B, YTHDF1, MGAM, SCG3, IFIT1, NDUFB5, GPRC5B, TOB1, ATP6V1G1, PLAU, ATF3, F2RL1, CD44, GALNT3, KIF3B, CDH1, VAT1

Gene set: KIN001-055
